CPC020 HA1E 6H-BRD-K62300190-10.0
Homo sapiens, Enrichr library LINCS L1000 Chem Pert

Set type: genes differentially expressed after treatment with a drug or compound
Resource: https://clue.io/

Up-regulated or higher (45):
- CNOT8 (CCR4-NOT transcription complex subunit 8)
- AAK1 (AP2 associated kinase 1)
- DNMT1 (DNA methyltransferase 1)
- ADCY1 (adenylate cyclase 1)
- EIF4B (eukaryotic translation initiation factor 4B)
- DSP (desmoplakin)
- DNAH3 (dynein axonemal heavy chain 3)
- MTHFD2 (methylenetetrahydrofolate dehydrogenase (NADP+ dependent) 2, methenyltetrahydrofolate cyclohydrolase)
- SFRP1 (secreted frizzled related protein 1)
- CLEC16A (C-type lectin domain containing 16A)
- IGHM (immunoglobulin heavy constant mu)
- CDK13 (cyclin dependent kinase 13)
- FASTKD5 (FASTK mitochondrial RNA regulator 5)
- BCKDK (branched chain keto acid dehydrogenase kinase)
- CRBN (cereblon)
- GAS7 (growth arrest specific 7)
- GPER1 (G protein-coupled estrogen receptor 1)
- CEP104 (centrosomal protein 104)
- CAPN6 (calpain 6)
- PTK2B (protein tyrosine kinase 2 beta)
- VEGFA (vascular endothelial growth factor A)
- CD4 (CD4 molecule)
- OLFML2B (olfactomedin like 2B)
- XK (X-linked Kx blood group antigen, Kell and VPS13A binding protein)
- CRY2 (cryptochrome circadian regulator 2)
- CNOT3 (CCR4-NOT transcription complex subunit 3)
- ANO3 (anoctamin 3)
- CAPN10 (calpain 10)
- IFI44L (interferon induced protein 44 like)
- DNTTIP2 (deoxynucleotidyltransferase terminal interacting protein 2)
- ELK4 (ETS transcription factor ELK4)
- FUBP1 (far upstream element binding protein 1)
- ZNF329 (zinc finger protein 329)
- CCT6A (chaperonin containing TCP1 subunit 6A)
- ABI2 (abl interactor 2)
- ANK2 (ankyrin 2)
- BCL10 (BCL10 immune signaling adaptor)
- CXCL2 (C-X-C motif chemokine ligand 2)
- NAV2 (neuron navigator 2)
- DBH (dopamine beta-hydroxylase)
- PPFIBP2 (PPFIB scaffold protein 2)
- ELF5 (E74 like ETS transcription factor 5)
- KCNMA1 (potassium calcium-activated channel subfamily M alpha 1)
- AKT3 (AKT serine/threonine kinase 3)
- IFRD1 (interferon related developmental regulator 1)

Down-regulated or lower (32):
AKR1C1, AQP1, ARFGAP1, ARHGAP25, ARID5B, ATRAID, ATXN10, BCLAF1, BZW1, C2, CALM1, CCL18, DLEC1, DNPH1, DPY19L2P2, ETF1, FAM149B1, FXYD5, HADHA, HLA-DMA, IL1R1, KNOP1, LPGAT1, NHLRC2, NOP14-AS1,
PCLAF, PPP6R1, TRAM2, TSKU, XBP1, ZNF783, ZNHIT2
